Organism: Homo sapiens
Source: Harmonizome dataset Carcinogenome Chemical Perturbation Carcinogenicity Signatures
Set type: small molecule perturbation
Association: gene-small molecule perturbation associations by differential expression of gene following small molecule perturbation
Measurement: gene expression by L1000 assay

Increased expression (31):
MAP7, CXCL2, ABCC5, MYLK, GSTZ1, INTS3, CYCS, BACE2, P4HTM, ADRB2, PRKCH, SUPV3L1, TBP, BAX, EVL, ANO1, MAMLD1, STXBP2, GDPD5, GOLGA7, EZH2, KCNK1, NPDC1, TPD52L2, LGALSL,
ARID4B, TULP4, EGF, GLO1, TIAM1, MCUR1

Decreased expression (20):
- LDHD (lactate dehydrogenase D)
- GOLT1B (golgi transport 1B)
- CCNB2 (cyclin B2)
- EIF5 (eukaryotic translation initiation factor 5)
- OXA1L (OXA1L mitochondrial inner membrane insertase)
- CCNB1 (cyclin B1)
- FBXL12 (F-box and leucine rich repeat protein 12)
- CCNH (cyclin H)
- TRIB3 (tribbles pseudokinase 3)
- PRPF4 (pre-mRNA splicing tri-snRNP complex factor PRPF4)
- IDH1 (isocitrate dehydrogenase (NADP(+)) 1)
- LSM5 (LSM5 homolog, U6 small nuclear RNA and mRNA degradation associated)
- BIRC2 (baculoviral IAP repeat containing 2)
- LRRC47 (leucine rich repeat containing 47)
- HSPA8 (heat shock protein family A (Hsp70) member 8)
- HLA-DMA (major histocompatibility complex, class II, DM alpha)
- OGN (osteoglycin)
- ICAM3 (intercellular adhesion molecule 3)
- MAP1LC3C (microtubule associated protein 1 light chain 3 gamma)
- SEC24B (SEC24 homolog B, COPII component)

Set: CRCGN014_HEPG2_3H:K08
4,4'-thiodianiline 40.0 um perturbation at 3 h in HEPG2 (Carcinogenome)
